# SNRPA1

Organism: Homo sapiens
Source: Harmonizome dataset LINCS L1000 CMAP CRISPR Knockout Consensus Signatures
Set type: gene perturbation
Association: gene-gene associations by differential expression of gene A following perturbation of gene B
Measurement: gene expression by L1000 assay

small nuclear ribonucleoprotein polypeptide A'.  (NCBI Entrez Gene Database, 6627)

Increased expression (250):
S100A8 CASP2 S100A9 LTF ADM CRYAB CXCL8 KRT23 CA2 CSTA CRK CFD TCN1 GAPDH CNOT4 TIMM22 PERP STOM KRT5 JMJD6 KRT14 APOD SPRR3 CLU F3
NRN1 PPL AREG DEFB1 BEX1 KRT15 ADH1B KRT13 AZGP1 FABP4 AKR1C2 MAP1LC3B TGFBR3 TPD52L1 DNAJB9 KRT19 GLUL LITAF TENT5A EIF2S3 TFPI AUTS2 AKR1B10 SERPING1 S100P
TGFBR2 TRIM29 CEACAM1 COBLL1 PROM1 ELANE RND3 AKR1C1 ANXA1 TNC TIMP3 SERINC1 SERPINB5 SERPINB2 DKK1 MFAP5 MBD2 TSC22D2 CRABP2 POLR2D BTG1 TNFAIP6 SCGB2A2 SORBS2 CD59
HMOX1 FHL1 DDX21 CA12 CEACAM6 GPNMB LCP1 THBS2 FGF13 SEC62 HSD17B6 SLPI SORBS1 MAN1A1 BRD2 FNDC3B MRPL18 KANK1 FOXD1 MIR22HG IGFBP5 SPTBN1 UBE2B MYO1B DSP
RSL1D1 CLCA4 GNA13 ORM1 ZBTB16 CHRDL1 STC2 NCK1 SCD5 GPX2 FDX1 PLOD2 STATH SELENOP PRTN3 TMEM47 PTS EIF2AK3 RSRC2 NFKBIA ANKRD12 ZNF394 MKNK2 ZFP36L2 RNF128
GPM6B AKR1C3 IFNGR1 B3GNT2 CLEC3B TSPO NRCAM PCDH9 RCAN1 ADIRF KRT6A UGT2B28 ARMCX3 ZNF430 HSPB8 CAV2 MCL1 STMN2 MAPT PRNP RAB14 CYP1A1 YAF2 GABRP YIPF5
MCM2 PSCA PIP ARHGEF12 RGCC ZNF281 DDIT3 BBX TM9SF3 CAV1 NMD3 UQCRH AK4 COQ10B AKIRIN1 C3 HSPA1A TSPAN13 LAMTOR3 GPRC5A MS4A3 ABHD4 MEX3C MT1X COBL
HP ATP6V1G1 TAF9 ZNF91 OPN3 ELOVL2 CXADR PMAIP1 FOXC1 SERPINA3 DNAJC6 TNFRSF12A PDP1 RBMS1 CHEK2 BRPF1 PCOLCE2 SLC38A2 SLC35D1 CXCL12 KLF6 MDM2 RRN3 CHORDC1 BHMT
ABHD17B PRRG1 EIF5B ACKR3 ZMAT3 KYNU PDE4B BLNK CKS2 CYB5A SCAF8 RAB1A ASPH PPP1R1A YRDC RDX TP63 RYBP PLIN1 ELOB AFTPH GAS1 EIF5A ISG20 ABAT
DIO1 TMBIM6 PTP4A1 AKAP12 PABPC3 PRR4 MAFG CLK4 RREB1 ADAM10 ACYP2 LSM3 GPX3 FABP5 HACD2 DCP1A PPP2CB GOLT1B AP1G1 CP MOB4 ANGPT1 CDC42SE1 GLTP PER2

Decreased expression (247):
AKR7A2 AKR7A3 DLK1 ARID4A EPHB2 AGR2 MDK ALDH1A2 COL1A2 NBL1 NLRP2 SIRT3 JCHAIN PDGFRA MSLN DNAJC12 PTP4A3 POLG2 PRKCA POLE2 CHKB WT1 PLAT CDC45 LGR5
MICAL2 AMIGO2 ICAM2 CLGN HOXB6 CASP10 IFITM1 RNASE1 ZFPM2 MTG1 ABCC4 CDC20 ANXA6 COL9A2 MAGEA3 SCG5 TMEM106C PLEKHA5 PGGHG SMYD3 NMU RAMP1 EPHX2 RAPSN GALNT10
ECI2 NDRG3 TEAD4 DHRS11 FOXM1 SRGN IFI35 LAPTM4B KRT1 MLPH SERPINB6 C2CD5 PFKM TP53I3 DEGS1 SLC2A4RG ACADM MICU2 DNMT3A NUP85 SPAG16 LRIG1 DACH1 TYMS TRMT5
COLEC12 CDKN2C ZNF586 LAMA5 IL17RB PLA2G7 COG2 AGA LGSN DLGAP5 FADS1 ADSL FGFR1 BST2 DENND2B COL3A1 LGR4 ARG2 TSPAN4 SIDT2 MFAP2 DEFA5 NEFH THYN1 GUSB
DVL1 MARCKSL1 PAEP FDXR KANK2 AURKB TFPI2 LGALS1 ZWINT SPAG5 MTMR11 CIT CAMK1 HAUS4 GBP1 LGALS2 PFKL TNFRSF1B DSC1 SHMT2 NVL NECAB3 NELL2 ISLR MAN2C1
PLCB3 FANCL ANO10 UQCRC1 STUB1 RPS6KC1 STAB1 DCAF8 COL16A1 COL6A3 CDC42EP3 FKBP3 INPP5A REG1A GMPR SAMSN1 NFE2L3 CTSH TADA2A TM7SF2 PNKP IGFBP4 CLCA1 SLC25A11 RPS6KA1
AGRN SIGIRR KIF18B AMDHD2 DKK3 TBCD HMGN2 EDNRA TSPAN8 PCCA MYBL2 SNCAIP PEPD SEMA3C ZBTB20 GNG10 RNF144A RNASEH2A GRAMD1C ARFGAP2 EMILIN1 MCM6 IPO9 MAGED1 TMC5
PSIP1 ACADVL GCHFR MIPEP MCM7 CCDC28B MACROD1 IMPA2 SPON1 FGL2 FBN2 DTYMK NSL1 ALG13 OGFOD3 POLD1 SMYD2 FKBP9 MLF1 INTS3 NCOR2 RFXANK ENTPD1 MRPS16 FZD10
BRCA1 SLC47A1 ADO MAP2K6 TPD52L2 C1QA HSDL2 PCGF2 P4HTM COL7A1 TNFSF13B RSAD1 UFSP2 SLC37A4 USP48 GSTT1 SMARCA1 GINS1 IL32 ACP5 TSPAN15 TUBGCP2 SLF2 REG3A PRKDC
BABAM1 THY1 PCOLCE ZFP36L1 CDC7 CDH11 IFNAR2 LRRC17 PGAP6 DSG1 SH3GLB2 LIG1 ACSL5 MPI GSTA4 PRMT7 CDK5RAP3 ID1 COL9A1 UCKL1 BAD ZSCAN18

Link: https://ncbi.nlm.nih.gov/gene/6627
